CRCGN011_HEPG2_24H:E19
Homo sapiens, Harmonizome dataset Carcinogenome Chemical Perturbation Carcinogenicity Signatures

n-nitrosodiethylamine 40.2 um perturbation at 24 h in HEPG2 (Carcinogenome)

Set type: small molecule perturbation
Association: gene-small molecule perturbation associations by differential expression of gene following small molecule perturbation
Measurement: gene expression by L1000 assay

Increased expression (43):
- NUDT9 (nudix hydrolase 9)
- MYLK (myosin light chain kinase)
- EVL (Enah/Vasp-like)
- ABCC5 (ATP binding cassette subfamily C member 5)
- ADRB2 (adrenoceptor beta 2)
- CHN1 (chimerin 1)
- MOK (MOK protein kinase)
- ABHD6 (abhydrolase domain containing 6, acylglycerol lipase)
- IKBKE (inhibitor of nuclear factor kappa B kinase subunit epsilon)
- MAP7 (microtubule associated protein 7)
- CYCS (cytochrome c, somatic)
- WDTC1 (WD and tetratricopeptide repeats 1)
- SOCS2 (suppressor of cytokine signaling 2)
- VGLL4 (vestigial like family member 4)
- PRR15L (proline rich 15 like)
- MAST2 (microtubule associated serine/threonine kinase 2)
- DIPK1A (divergent protein kinase domain 1A)
- TNFRSF1A (TNF receptor superfamily member 1A)
- EIF2S3 (eukaryotic translation initiation factor 2 subunit gamma)
- MAPKAPK5 (MAPK activated protein kinase 5)
- RSRC1 (arginine and serine rich coiled-coil 1)
- USP7 (ubiquitin specific peptidase 7)
- ZNF273 (zinc finger protein 273)
- FPGS (folylpolyglutamate synthase)
- IKZF1 (IKAROS family zinc finger 1)
- RRS1 (regulator of ribosome synthesis 1)
- GPER1 (G protein-coupled estrogen receptor 1)
- RFC5 (replication factor C subunit 5)
- SLC8B1 (solute carrier family 8 member B1)
- KLHL9 (kelch like family member 9)
- TREM1 (triggering receptor expressed on myeloid cells 1)
- UNG (uracil DNA glycosylase)
- ADAT1 (adenosine deaminase tRNA specific 1)
- GPBP1L1 (GC-rich promoter binding protein 1 like 1)
- PRDX1 (peroxiredoxin 1)
- KAT6A (lysine acetyltransferase 6A)
- CSF3R (colony stimulating factor 3 receptor)
- GPSM3 (G protein signaling modulator 3)
- SRC (SRC proto-oncogene, non-receptor tyrosine kinase)
- DHCR7 (7-dehydrocholesterol reductase)
- ECT2 (epithelial cell transforming 2)
- TRAPPC14 (trafficking protein particle complex subunit 14)
- SLC38A6 (solute carrier family 38 member 6)

Decreased expression (34):
DNM1L, CNDP2, TM9SF3, LDHD, THAP11, CCDC86, PLK1, ST6GALNAC2, LOC124907782, GNAS, HMG20B, GDF15, NRIP1, PKIG, YME1L1, CCNB2, GRN, ADI1, RPS5, CD58, CDC25B, MVP, RHEX, FIS1, C5,
VDAC1, PITPNC1, UBFD1, SNX11, HSPA4, NPDC1, PTH2R, WDR91, HMGN4
